SA-1456977
Homo sapiens, Enrichr library LINCS L1000 Chem Pert Consensus Sigs

Set type: genes differentially expressed after treatment with a drug or compound
Resource: https://maayanlab.cloud/sigcom-lincs/#/Download

Up-regulated or higher (248):
ID1, FGL2, TAL1, FZD6, CLDN8, NCAPD2, UBE2S, TTK, FABP6, POLG2, STAM, TMEM255A, TPSAB1, GASK1B, MAGEA6, NCAPH, TSPAN7, SGK1, KIF15, BUB1, LTF, COL4A3, ARMCX2, ADGRF5, DLC1,
MFSD12, COG2, GALC, TMPO, NFATC3, ATF3, KRT7, NOL11, PALLD, PKP4, VIM, OLFM4, CLCA2, TPPP3, SEC14L1, RRM2, SLPI, ENPP2, FOLR1, CSRP1, COPS2, TPSB2, BEX1, NELL2, ZEB1,
HHEX, CKAP5, ACOT13, ESPL1, CEP55, CENPE, GPRC5C, METAP2, PTEN, KRT14, MAGEA3, SFN, MAP2K6, MBD2, GNAS, BBOX1, ELMO1, CRISP3, NUP153, SMURF2, GMPR, CLIC4, TBXA2R, PRIM1, ZNF586,
CCNA2, IFITM3, IVNS1ABP, ANXA1, NPR3, KLF4, CD40, PRKD3, TSC22D1, PBK, P2RX5, GSPT1, DEFB1, SSX1, KIF20A, SOAT1, KIF18B, DNAJB1, FMO1, DTL, FAM20B, MCM10, PDGFC, KPNA2, DLK1,
CRABP2, ST18, IL33R, PLK2, MAGEA4, TIMM9, EDN3, LGALS1, ICAM1, OSR2, TGFB2, S100A7, ITM2C, CHMP2A, HSPH1, FGFR3, PCK1, PNMA8A, HSPA14, CENPU, CKB, STAP1, GMNN, CKS1B, PIGR,
PAPSS2, POSTN, OIP5, PENK, KCNJ16, ALOX15B, NEK2, MSMB, IL1R2, PPFIBP2, CFAP20, CDC6, KIF23, JCHAIN, TMED5, CHI3L2, NUSAP1, CD38, NHERF1, UTP18, MAD2L1, MAGEA1, EXO1, TLR4, RACGAP1,
MAMLD1, SAP30, TBC1D31, RHOBTB3, UBAP2L, FAM171A1, SMC1A, TOX, ZDHHC11, ANPEP, RPA1, PMP22, ID3, KRT81, UCK2, CD55, MT1E, MECOM, LRRC59, ECD, MPC2, TMEM176B, RPA3, SPAG5, GSK3B,
RAB33A, GFRA1, CPSF4, HMG20B, CSTA, KRT6A, S100A10, TNFSF10, PSMA2, WFDC2, MYCN, GMPR2, CDKN3, FZD2, TCEAL9, PRKD2, RRS1, PLK1, LMO2, PSMB3, CASP10, PEG10, ITGA4, FIS1, BUB1B,
CYTIP, GRIA2, STMN1, SLC27A6, CLIC3, RGS5, CNN3, UBE2J1, CD44, KIT, HOXC6, KIF11, ITGAE, MGP, RPF1, PFDN2, ADIRF, SUV39H1, HSPB8, RGS13, PRSS12, DLG1, IFI16, NCAPG, SCGB2A2,
RHOB, MAGEA12, SERPINA5, CHMP4A, CDC20, MAGEB2, PARP2, SRGN, KIF14, ALDH1A2, KRT15, MATN2, ADD3, ASPM, DLGAP5, CALCRL, MELK, MYBL1, PLAT, NFE2, EIF2AK1, SFRP1, KIF18A

Down-regulated or lower (244):
ABCC3 ACTC1 ADAM28 ADAP2 AGR2 AGTR1 AIF1 AK4 AKR1C1 AKR1C2 AKR1C3 AKR7A3 ALDH4A1 ALOX5 APOC2 APPBP2 AREG ARHGAP32 ARHGEF12 ATG2A ATP2A2 AUTS2 BECN1 BIN1 BTG1
C3AR1 CAMKK2 CAPRIN2 CASP2 CCL20 CCL5 CCNL2 CD163 CD2 CD36 CD4 CD52 CDC25B CEACAM5 CEACAM6 CEMIP CLEC5A COL6A3 COLEC12 COMP COPS7A COX7C CP CSF1R CX3CR1
CXCL3 CXCL5 CXCL8 CYBA CYBB DES DHDDS DLST DNAJC12 DUSP4 DUSP6 EEF1D EHBP1L1 EI24 EIF1AY EIF5A ENPP1 ERAP1 F2RL1 FABP4 FBP1 FCGBP FCGR3B FCMR FDX1
FERMT1 FGL1 FKBP10 FRY FST FYB1 GALNT7 GGA1 GLA GLUL GOLGA8A GPC4 GPX2 HLA-DQA1 HMGB3 HMOX1 HOMER1 HPGD HSD17B2 HTRA1 IDO1 IFFO1 IFI6 IGFBP2 IGHMBP2
IL10RA IL32 IL4R IL7R INSR IRS1 ITGAV KDM5D KDSR KLF10 KRT23 LAMB3 LAMC2 LGALS8 LPCAT1 LRRC15 LSM5 LSR LTB LTBP3 MAFB MB ME1 MFAP2 MGLL
MKNK1 MME MMP3 MMP7 MOXD1 MPDZ MRPS16 MTCL1 MTMR9 MX2 MYBPC1 N4BP2L2 NAV2 NCKAP1L NQO1 NRIP3 NRN1 NSMF P4HA1 PACSIN2 PCDH9 PDE4D PF4 PGGHG PIK3CD
PLAUR PLBD1 PLEKHO1 PLGRKT PLN PLOD2 PLSCR3 PLXNA1 POPDC3 PPARG PRELP PRPF4 PRRC2B PRSS3 PSD3 PTGES PTX3 QDPR RAD23B RALGDS RAMP1 RELB RFC2 RGS10 RGS17
RGS2 RIDA ROBO1 RPL36 RPS4Y1 RUNX1 RXRA S100P SC5D SELENOP SEMA3C SEMA4C SERPINB2 SERPINB8 SERPINF1 SESN1 SH3BGRL SH3YL1 SLC11A2 SLC1A1 SLC2A6 SLC4A4 SLC75A1 SLC7A11 SLN
SNX7 SORBS1 SORL1 SPINK1 SRPX SRSF5 STAB1 STEAP1 STK32B STK38L STX1A SUSD6 TBL1X TCF7 TCN1 TES TFPI TGFBR3 THBS2 THBS4 THEMIS2 TIMM22 TIMP4 TMC5 TNFRSF10B
TOX3 TPM2 TRAPPC3 TSPAN31 TSPAN8 TSPO TTC39A TYMP VDAC1 VEGFA VSIG4 WDR7 WSB1 ZBTB18 ZCCHC24 ZHX2 ZIC1 ZNF589 ZW10
